Organism: Homo sapiens
Source: Harmonizome dataset LINCS L1000 CMAP Signatures of Differentially Expressed Genes for Small Molecules
Set type: small molecule perturbation
Association: gene-small molecule associations by differential expression of gene following small molecule perturbation
Measurement: gene expression by L1000 assay

Increased expression (28):
- 1060P11.3
- AQP3 (aquaporin 3 (Gill blood group))
- CCL20 (C-C motif chemokine ligand 20)
- CSTA (cystatin A)
- CTNND1 (catenin delta 1)
- CXCL10 (C-X-C motif chemokine ligand 10)
- CXCL9 (C-X-C motif chemokine ligand 9)
- DNAJA3 (DnaJ heat shock protein family (Hsp40) member A3)
- ELP1 (elongator acetyltransferase complex subunit 1)
- IER5 (immediate early response 5)
- IL32 (interleukin 32)
- KRT14 (keratin 14)
- KRT6A (keratin 6A)
- LCN2 (lipocalin 2)
- LGALS2 (galectin 2)
- MEST (mesoderm specific transcript)
- MYC (MYC proto-oncogene, bHLH transcription factor)
- P3H2 (prolyl 3-hydroxylase 2)
- PDZK1IP1 (PDZK1 interacting protein 1)
- PIEZO1 (piezo type mechanosensitive ion channel component 1 (Er blood group))
- PLXNA1 (plexin A1)
- S100A8 (S100 calcium binding protein A8)
- S100A9 (S100 calcium binding protein A9)
- SOCS1 (suppressor of cytokine signaling 1)
- SOD2 (superoxide dismutase 2)
- TACSTD2 (tumor associated calcium signal transducer 2)
- UBE2J1 (ubiquitin conjugating enzyme E2 J1)
- UBE3C (ubiquitin protein ligase E3C)

Decreased expression (8):
ABAT ADH1B ADIRF AGR2 ALDH1A1 INHBA TMEM47 VCAN

Gene list: BRD-K90912239_5-bromo-4-chloro-2-(4-methoxybenzamido)benzoic acid KUC107296N_PC3_6.0_h_10.0_um
